Compound: prochlorperazine
Species: Homo sapiens
Database: DSigDB
Evidence: expression signature from Connectivity Map microarrays

Up in HL60 cells (34):
- ABHD17B (abhydrolase domain containing 17B, depalmitoylase)
- ANXA2 (annexin A2)
- ARID5B (AT-rich interaction domain 5B)
- CCL3 (C-C motif chemokine ligand 3)
- CCL3L1 (C-C motif chemokine ligand 3 like 1)
- CCL3L3 (C-C motif chemokine ligand 3 like 3)
- CCL4 (C-C motif chemokine ligand 4)
- CCNG2 (cyclin G2)
- CD46 (CD46 molecule)
- CD83 (CD83 molecule)
- CDV3 (CDV3 homolog)
- CMAHP (cytidine monophospho-N-acetylneuraminic acid hydroxylase, pseudogene)
- DDX3X (DEAD-box helicase 3 X-linked)
- EGR2 (early growth response 2)
- ENPP2 (ectonucleotide pyrophosphatase/phosphodiesterase 2)
- EXOC5 (exocyst complex component 5)
- FLI1 (Fli-1 proto-oncogene, ETS transcription factor)
- GTF2I (general transcription factor IIi)
- IL24 (interleukin 24)
- LGALS3 (galectin 3)
- LMAN1 (lectin, mannose binding 1)
- NXT2 (nuclear transport factor 2 like export factor 2)
- PGM3 (phosphoglucomutase 3)
- PICALM (phosphatidylinositol binding clathrin assembly protein)
- PRIM2 (DNA primase subunit 2)
- PRKAR1A (protein kinase cAMP-dependent type I regulatory subunit alpha)
- RCAN1 (regulator of calcineurin 1)
- RGS2 (regulator of G protein signaling 2)
- RNF146 (ring finger protein 146)
- SGK1 (serum/glucocorticoid regulated kinase 1)
- SLC17A5 (solute carrier family 17 member 5)
- SPP1 (secreted phosphoprotein 1)
- TMED2 (transmembrane p24 trafficking protein 2)
- WIPI1 (WD repeat domain, phosphoinositide interacting 1)

Down in MCF7 cells (6):
- RRN3P1 (RRN3 pseudogene 1)
- RRN3P2 (RRN3 pseudogene 2)
- WDR1 (WD repeat domain 1)
- RRN3 (RNA polymerase I transcription factor RRN3)
- TAF9B (TATA-box binding protein associated factor 9b)
- CCNE2 (cyclin E2)

Up in MCF7 cells (58):
IFIT1, IFIH1, HMGCS1, IFI27, ISG20, IRF7, INSIG1, IFI6, CGA, OASL, EGR1, SOX9, SP110, CBLB, WIPI1, LDLR, DDIT3, PMAIP1, PHLDA1, KLHL24, MIR612, SAT1, RIGI, CCNG2, LPIN1,
IFIT5, MAFF, STAT1, NDRG1, HERC5, ISG15, IFITM2, TRIM2, IRS2, GDF15, SLC7A11, AKR1C1, CYP1A1, BMERB1, CEMIP, TGFB2, NEAT1, DNAJC12, OAS1, BHLHE40, DUSP4, IFITM1, AKR1C2, OAS3, SHFL,
PARP12, IRF9, DDIT4, HERC6, ATF3, DNAJB9, DDX60, GEM

Down in PC3 cells (1):
- ATP6V1A (ATPase H+ transporting V1 subunit A)

Up in PC3 cells (29):
- ATF3 (activating transcription factor 3)
- CDKN1A (cyclin dependent kinase inhibitor 1A)
- CFDP1 (chromatin remodeling protein CFDP1)
- CXCL2 (C-X-C motif chemokine ligand 2)
- CXCL3 (C-X-C motif chemokine ligand 3)
- CXCL8 (C-X-C motif chemokine ligand 8)
- DDIT3 (DNA damage inducible transcript 3)
- DDIT4 (DNA damage inducible transcript 4)
- DNAJB9 (DnaJ heat shock protein family (Hsp40) member B9)
- DUSP1 (dual specificity phosphatase 1)
- DUSP5 (dual specificity phosphatase 5)
- HDAC9 (histone deacetylase 9)
- HERPUD1 (homocysteine inducible ER protein with ubiquitin like domain 1)
- HMOX1 (heme oxygenase 1)
- HSPA5 (heat shock protein family A (Hsp70) member 5)
- HSPA6 (heat shock protein family A (Hsp70) member 6)
- INSIG1 (insulin induced gene 1)
- JUND (JunD proto-oncogene, AP-1 transcription factor subunit)
- KLHL24 (kelch like family member 24)
- MIR612 (microRNA 612)
- NDRG1 (N-myc downstream regulated 1)
- NEAT1 (nuclear paraspeckle assembly transcript 1)
- NUPR1 (nuclear protein 1, transcriptional regulator)
- PTGS2 (prostaglandin-endoperoxide synthase 2)
- RGS4 (regulator of G protein signaling 4)
- SQSTM1 (sequestosome 1)
- TNFAIP3 (TNF alpha induced protein 3)
- TRIB3 (tribbles pseudokinase 3)
- WIPI1 (WD repeat domain, phosphoinositide interacting 1)
